# BRD-K50423606

Organism: Homo sapiens
Source: Harmonizome dataset LINCS L1000 CMAP Chemical Perturbation Consensus Signatures
Set type: small molecule perturbation
Association: gene-small molecule associations by differential expression of gene following small molecule perturbation
Measurement: gene expression by L1000 assay

Increased expression (271):
C6orf47, PDIA2, CELP, VPS4A, CEACAM3, B9D2, RANBP3, DIO3, THADA, FAM168B, NUDT1, ACTL7A, ALOX15, AAR2, PHLDB1, NFKBIL1, DKKL1, UTP14A, TOR3A, DNASE1, MSL3, TTLL5, ARPC5L, UBN1, CIRBP,
CXCR3, CLBA1, KLHDC4, ECEL1, OBP2A, TACC3, FKBP6, BCL2L11, EXOSC9, ANGEL1, BEX3, BUD23, TNFRSF13B, BCL2L2, TLE6, CENPO, NOS2, APOA4, ASH2L, KCNC2, SOD3, TM4SF20, SLA, MATN4, STK11,
MYO19, FOXJ2, NAA60, SNAPC2, RPH3AL, MTHFSD, TRAPPC9, SMARCE1, NKIRAS2, ITPK1, CHRNB2, AVP, CES1P1, IL7R, ACP2, PLCB2, DNAJB12, SNW1, H2BC11, RNF8, MMP2, CELA3B, PIP4K2C, GNAT1, TPSAB1,
UPK1B, CCDC134, TUSC2, NCAPH, MDC1, SLC9A5, TNPO2, TMEM127, SAFB, ATP9B, CSK, DNASE1L2, FMNL1, NEO1, C1R, CPA2, SCN2B, RAB22A, ADCK2, AMH, PDSS2, RASAL2, EPHX1, AGER, VWA7,
AGO1, TMPRSS11E, NAP1L4, TFPT, TIMM22, TGM2, OXCT2, TRPC4AP, DOLK, TONSL, RTF2, PNMA1, GP1BB, DPT, DDX27, SUN2, MT1M, SETD1A, CSF3, IQCC, FEZ2, INS, SIL1, ITCH, MYH11,
PTPRS, SPX, ZNF205, PICK1, SIDT2, SLC2A8, CPA1, UNKL, RNPS1, GMEB2, DCTN5, ROM1, PBX2P1, MLXIPL, CTF1, MPPED1, TRPM4, MALL, EML3, PAOX, SYT5, RECQL5, GALNS, IGFLR1, CHMP1A,
GALNT11, ACACB, KRT3, H2BC13, DDX24, ACTR1A, DHRS11, CLPS, NKX3-1, PAPPA, TEDC2, NOX5, CTRB2, BST2, PEBP1, GUCA1B, USP19, QRICH1, ZDHHC7, EPN1, CXCR2, LUC7L2, CIDEC, VPS9D1, ILRUN,
MTMR1, RBM23, SRF, GRK1, CTRC, FAM53B, TUT1, FANCE, PRRX2, TCF25, FASTK, BLTP2, PRAF2, USP5, AAGAB, MUC6, NUP107, SEMA4C, NOP14, TAF15, MED9, CELA2B, PSKH1, ALDH3B1, TEX261,
DENND4B, GALR2, PRKD3, TBC1D22A, OAZ2, BRME1, CD1A, PEX10, CXCL2, TNFRSF1A, CNPY4, AP2A2, LETM1, CCDC85B, IL6, GNL1, PTGDS, DUSP3, SLC10A3, RTCB, POMT2, FXR2, CCL13, ASIP, CRYBB3,
PPP2R5D, ZMIZ2, GPR107, FASTKD4, GCA, ACTL7B, MRTFB, GBX1, ZW10, KCTD7, ESPL1, CENPI, OXT, XRCC1, OSGIN1, RAPGEFL1, GPD1, PRELP, CLEC10A, PRSS22, ADGRB1, GAB2, PRKAR2A, TOP3A, RECQL4,
GPAA1, VSX1, RPS6KB2, PCSK1N, C11orf68, LMTK1, CUL7, PDXK, PRKACA, CUZD1, NPFFR1, EGLN2, LCN1, CTCF, CDH17, DPYSL3, THOC1, ZCCHC24, ZNF646, NCKIPSD, TGOLN2

Decreased expression (213):
TMEM50A STC2 HSPA9 ZNF195 PLA2G4C TAF9 SIRT4 GNA14 CDKL3 AK5 CASD1 NAA35 MREG FRY DIS3 EGLN3 CEP83 ITPR1 KMO CACNB4 RMND1 FMO5 ZNF345 SP100 CDK7
MRPS30 CYP2J2 NIPBL LRCH1 ARMCX1 CNTNAP1 ORAI2 RNF139 FAR2 NPM1 EXPH5 CAPN6 CACNB2 SLC22A2 CA1 SLC38A2 ARMC9 MSTN IFT22 P2RX7 BTG1 GPATCH2L PTEN PCLO ZNF529
KLHL3 ETFA RNF44 PLIN2 EPHB4 SDCBP GNPAT ISG20L2 TRA2A SNTB1 IFNA4 DEPTOR FKTN FAM234B NEK1 TMEM120B TXNL4B ELOVL2 SLC39A6 EIF3E OGG1 HIGD2A MCCC2 IKZF2 ARPP21
NRIP3 UNC93A ITGA4 PPFIA4 MID2 NOX4 DELE1 DLG2 PTER STK25 AGPAT5 RB1CC1 MAN1A1 MTREX POSTN PLXDC1 CXCL10 AMPD3 TRIB3 IGBP1 SCAF8 LOC730101 ZFP2 RUNDC3B AZIN1
TCP10L CTNNB1 ZFY C1orf105 SDS CD164 HADHB LRRC37A4P LY6G5C PRKG1 PDE6D SCIN IFT88 FLI1 METAP2 FAM110B SERPINA7 AZGP1P1 DENND4A TMEM135 PYCARD PTENP1 FZD4 NBEA IRAK3
MYB PIBF1 TAF4B FANCL ETNPPL ADPRM SYBU MED17 ITGA1 PKD1 STK10 PHACTR1 CT55 SEPTIN2 KCNJ8 PARP8 PHF11 PTCD2 LGALS3 CDKN2A NRXN3 PPP1R3C TNIK HRK TLK1
CDH13 SF3B1 PSG3 GPR22 RAPGEF4 LHX6 CCDC30 DZIP1 PSG2 TAF1D PYCR1 CUL3 USPL1 SNX7 PPP2CA FAM193B JAKMIP2 DCAF10 SOHLH2 ARF4 ABCB1 RARS1 PRDX3 SERPINB8 F2R
TANC2 LGALS13 TMLHE MLLT3 SULF1 LIMD1 ZNF273 CYP11B1 LGI1 ZNF354A CD27 BHMT PAM EIF3I IER5 LGALS1 MOB4 RSL24D1 TRMT11 RABEP1 PSD3 SREK1 SNRPF OGT GABRA6
EIF5A ANO3 BAHCC1 CLIC4 LRIF1 TSPO2 DOP1B UBE2B DNM1L ATF6B ITPR2 GABRA4 OAS2
